# H4C11

Organism: Homo sapiens
Source: CM4AI KOLF21J CRISPRi Gene Perturbation Atlas, Harmonizome

Up-regulated genes (246):
ARL4C, SDC4, OR56B1, IQCF1, PLCH2, SLC9A3, IGF2, ATP13A4, MFAP5, GATA5, APOL6, PPP2R2D, SBSN, ELFN2, ABCG8, GCN1, DNASE1L2, GSTA1, H3-5, TUBB1, EBI3, OR14J1, VWA3B, CTRC, CRACD,
ABCA13, MRPL45, UROC1, SAA2, BTBD16, NDST4, CFAP45, PTGIR, NCBP1, SLC30A2, CHRM1, RHBDD3, STING1, TCF23, RAB11FIP5, ESM1, FAM177B, PRDM7, NAA11, SOX1, CD8A, TBC1D10C, TAS2R41, CREB3L3, HTRA4,
SPACA1, ERICH6B, LY9, SHARPIN, TPM4, GRIA2, KCNK7, MUC15, ITGB7, PTK7, HCRTR2, CLEC17A, EP300, BEX4, DEGS2, CALHM5, SNX24, UGT2B15, SMIM17, FOSB, DHRS2, ITGA8, PIP5KL1, GSC2, HUS1B,
TUBA3D, AGXT, CALHM1, CARD16, TAF4, AMIGO1, KLK6, FNDC8, LY6G5B, LCNL1, SETD1B, C1orf185, TSPAN5, GLIPR1L2, ACOT4, GALNTL5, GAL3ST2, LRRTM1, TRPV5, TCF21, CEACAM20, GLT6D1, UBR7, ADAM7, BLNK,
MAGIX, SP2, UTS2R, CT55, CYBB, RNF135, PTPN20, TECRL, ACR, HES7, PROB1, TAS2R50, RAD51AP2, EXT1, DNAJC5G, ASCL2, CD93, ITGB3, BSND, MYADML2, LMX1A, CHAT, APLN, TFCP2L1, RNF151,
OOSP3, RIMBP2, NR5A1, TMEM242, RGS8, NCAPG, AOC3, ZNF208, TFAP2A, DSPP, CRB1, SVOP, CD79A, DIPK2B, QRSL1, CDA, C1R, ZNF256, NANOS3, DNAH3, KLK5, GPD1, PLCXD3, POMZP3, BLOC1S6,
CXCR5, TNFRSF6B, PCDHA2, TAX1BP1, PPP1R2C, MS4A15, CELF6, CORO1A, LACTBL1, LHX5, PTGER4, MEIKIN, LANCL3, PHF24, TF, OR56A4, CFAP144, GOLGA8N, CES4A, B3GALT2, NDUFC1, CEP295NL, UBE2L5, TMEM91, SLC36A2,
LRSAM1, EGR2, ODAPH, H3C3, RAB3IL1, SLC7A8, STAP1, CNTRL, GAD1, SLC17A8, HTR4, BTN3A3, CARNS1, CHRM4, PCDHGA4, TEX19, LPA, F5, KCNE2, IRX1, GDPD4, RALGPS2, CRYGA, APLNR, OTOP1,
ALDOB, COXFA4L2, LY6G6C, KRT3, SERINC2, SPAM1, ADAD2, H4C12, CCR4, HORMAD2, MYH8, ASAH2, BTN1A1, TSGA13, SLC2A2, ERP44, ERMN, DHRS7C, FAM24A, ZNF648, USP25, KLHL21, NCF1, QRFP, FAM237A,
CASQ2, CD8B2, OR10AG1, PAGE4, SYCP1, OLAH, ACE2, LRP1B, GNG2, COX6A2, QTMAN, TRIM16, TGM3, CETP, MIP, SCD, KY, PPP1R3C, AKR1C2, CARD18, ASB11
